Super Cytokine-Induced Chemokine Alcoholic GSE155907 1
Homo sapiens, Enrichr library RNAseq Automatic GEO Signatures Human

Study: GSE155907
Set type: genes differentially expressed between conditions of a GEO RNA-seq study

Up-regulated or higher (250):
ABCC4, ACSL4, ADAM28, ADAM9, ADAMTS10, ADGRG1, AFAP1, AGRN, AKR1B10, ALKAL2, ANTXR1, ANXA2, ANXA3, ANXA4, AQP1, ARFGEF3, ARHGAP18, ARHGEF16, ARHGEF18, ARNT2, ARRDC2, ATP13A4, B3GNT3, BACE2, BAIAP2L2,
BCL2, BCL2L1, BHLHE41, BICC1, C12orf75, C1orf116, C1orf198, C1QTNF5, CACNA1C, CAPN6, CASTOR2, CASTOR3P, CBX6, CCDC80, CCDC9B, CCND2, CD24, CDH6, CFTR, CHST4, CLDN10, CLIC6, CLIP3, COL5A2, CTTNBP2NL,
CXCL1, CXCL6, CXCL8, CYBRD1, CYTH3, DBN1, DCDC2, DDR1, DLG3, DPYSL2, DSG2, DTNA, EDIL3, EFEMP1, EHF, ELOVL7, ENAH, ENDOD1, EPCAM, EPHA3, EPPK1, ERICH5, EVC, F13A1, FBLIM1,
FBLN2, FKBP10, FLNA, FMNL3, FMO2, FMOD, FNDC1, FSTL3, G6PD, GALNT10, GLS, GOLM1, GPC3, GPC4, GPRC5B, GRAMD1B, GSN, GTF2IP4, GULP1, HID1, HKDC1, HMGA1, HS3ST1, HSPA2, HSPB6,
IGSF3, ITGA2, ITGA3, ITGA6, ITGAV, ITGB4, ITGB5, ITGB8, ITIH5, JAG1, KIRREL1, KRT19, KRT23, KRT7, LAD1, LAMA2, LAMA3, LAMB1, LAMB3, LAMC1, LAMC2, LAMC3, LCN2, LHFPL6, LRRC1,
LRRC37A4P, LTBP2, LUM, MAP1A, MAP1B, MAP9, MARVELD1, MEGF6, MFAP2, MFAP4, MFSD6, MGP, MLLT3, MMP14, MMP2, MMP7, MOB3B, MOXD1, MTCL1, MXRA8, MYOF, MYRF, NALCN, NCAM1, NCK2,
NEO1, NHSL3, NOTCH3, NPAS2, NPNT, NQO1, OLFML2B, PAQR4, PARP8, PDGFA, PDGFRA, PDGFRB, PDP1, PDZK1IP1, PGAP4, PKDCC, PKHD1, PLP2, PLVAP, PMEPA1, PODXL, POF1B, PROCR, PROM1, PRXL2B,
PTGDS, PTGFRN, PTPN13, PTPRU, PYGB, RAB11FIP1, RAP1GAP2, RASGRF2, RCAN3, RTL8C, S100A6, SCARF2, SCRN1, SEL1L3, SEMA3C, SEMA3E, SEZ6L2, SFXN3, SGPP2, SH3PXD2B, SH3YL1, SIPA1L3, SLAMF8, SLC12A2, SLC22A15,
SLC34A2, SLC38A1, SLC44A3, SLCO2A1, SLIT2, SMARCD3, SMOC2, SOD3, SORT1, SOX9, SPARCL1, SPINT1, SPINT2, SPP1, SPRY1, SSPN, ST14, STK39, STMN3, STXBP4, SULT1C4, SYNGAP1, SYNJ2, SYT13, TACSTD2,
TANC2, TAX1BP3, TC2N, TESC, TGFB1, TGFB2, TMEM54, TMOD2, TNFRSF21, TPGS2, TPM4, TRNP1, TTC9, TUBA1A, UBD, USH1C, VANGL2, VCAN, VIM, VTCN1, WFDC2, WIPF3, WNK2, ZNF580, ZNF827

Down-regulated or lower (250):
ASGR1, RFPL4AP6, DPF3, SLITRK3, AVPR1A, HPR, MBL1P, SLC27A2, GNMT, CA5A, TENM3, COL11A2, CLDN14, CXCR2P1, FGFRL1, MTHFS, ANXA10, IDNK, OSBPL6, RELN, ADGRG7, CMC2, POLE, PCK1, FTCD,
C1orf115, PBLD, LONRF3, SDC2, GFRA1, LRG1, SMOC1, SLC5A6, OIT3, ACSL1, SERINC5, ATRNL1, EBNA1BP2, GNE, GSDMB, SLC13A2, L2HGDH, ARL4D, MAT1A, ADRB2, MRO, PC, CXCL2, CPN1, QDPR,
MROH8, SLC6A16, CECR2, TTC38, PER2, MTARC2, TRIB1, CYP2C19, DNAJC12, PALM2AKAP2, F11, DCDC1, C6, SALL1, SYT1, NR5A2, ST3GAL6, ALKBH7, ADGRV1, HAGH, ZNF385B, DEPDC7, CTNNA3, GYS2, AL133247.3,
GCAT, LARP1B, CHRD, PLGLB2, FCN2, DCAF6, TLCD4, DNASE1L3, PPP6R2, LIPC, IL1RAP, SLC25A18, RANBP3L, FMO5, UGT1A3, KLKB1, SHD, SLC39A14, PLIN4, MTARC1, C4BPB, SORD, ABCA8, KCNJ10, ADGRA3,
SLC9B2, CYP4F12, SHMT1, PIWIL2, RP4-583P15.15, CENPV, LRRC3, MPDZ, PLIN5, ASB9, EPB41L5, FAM20A, FOLH1, PPP4R4, SPRYD4, ECHDC2, ENPP1, UTS2B, IMPA2, AFP, SIRT5, MLIP, KCNN2, TTC36, CNTLN,
MST1P2, FBP1, RP5-966M1.6, HSD17B7, MTND4P20, CLEC4M, FURIN, UGT3A1, PRKAG2, LPAL2, CLEC4G, CCS, ACMSD, DHODH, PZP, AKR1C8, KCNJ8, FAM151A, HMOX1, IL1RN, LGSN, EBPL, CFP, SRD5A2, SCN9A,
PLCXD1, THPO, FAAH2, TRPC5, SCARA5, LCN12, GPHN, TAPT1, ESR1, CADM2, NTHL1, ACAT1, RP11-325O24.5, SLC22A10, HPX, SFXN2, PNPLA4, AADACP1, F13B, RCL1, ALDH1L1, MLXIPL, SLC22A25, GHR, RP11-371A22.1,
SORD2P, PID1, TPRG1, SLC17A9, SLC19A3, KCNJ3, N4BP2L1, CFHR4, ABCC9, DHRS4L2, AKR1D1, BLNK, SLC38A4, CYP2E1, EPB41L4B, KLB, COQ10A, INHBC, C1RL, CFHR3, HPGD, PPP1R3G, PPARA, HGFAC, CRADD,
TMEM52, PPP1R1A, IGFALS, FAM47E, LRRC37A7P, FRRS1, LRIG1, PLPP3, HAO2, AR, SRD5A1, PSD4, FST, GRHL1, PXDC1, TDO2, CXCL14, CTB-50L17.14, CD5L, CHAD, CYP3A43, AOX1, GCKR, GLT1D1, SMIM19,
ID2, SLCO4C1, SMIM14, SLC1A2, AGXT2, CDO1, SELENOO, ETFB, GATA4, LONP2, PLAC8, PIGP, COBLL1, GRB14, TCIM, AMD1P4, LTK, PDE11A, DECR2, SLC10A5, AIG1, RP11-231C14.6, APCS, CSRNP1, HPN
